Organism: Homo sapiens
Source: Harmonizome dataset Carcinogenome Chemical Perturbation Carcinogenicity Signatures
Set type: small molecule perturbation
Association: gene-small molecule perturbation associations by differential expression of gene following small molecule perturbation
Measurement: gene expression by L1000 assay

Increased expression (36):
P4HA2, CASP2, ACAA1, E2F2, DDR1, RAB11FIP2, DHRS2, IGHMBP2, MELK, SBNO1, EIF1AY, SSNA1, MTA2, GTF3C4, DDX10, POLE2, KDM5D, SSR3, CIRBP, SLC27A2, COMP, SNX17, CDKN2D, STK32B, NSUN3,
OXSM, ZNF443, RBM47, COMMD8, GNAI2, RPL10L, RBBP5, PDIA5, SNAP25, TEX264, BACE2

Decreased expression (22):
- BASP1 (brain abundant membrane attached signal protein 1)
- HAT1 (histone acetyltransferase 1)
- ARID4B (AT-rich interaction domain 4B)
- THAP11 (THAP domain containing 11)
- TARBP1 (tRNA guanosine 2 -O-methyltransferase TARBP1)
- GNAS (GNAS complex locus)
- GDF15 (growth differentiation factor 15)
- MACF1 (microtubule actin crosslinking factor 1)
- CD58 (CD58 molecule)
- BAG3 (BAG cochaperone 3)
- SMC1A (structural maintenance of chromosomes 1A)
- TENT4A (terminal nucleotidyltransferase 4A)
- POLR3E (RNA polymerase III subunit E)
- ROBO3 (roundabout guidance receptor 3)
- ITPKB (inositol-trisphosphate 3-kinase B)
- CIAPIN1 (cytokine induced apoptosis inhibitor 1)
- PGAP6 (post-GPI attachment to proteins 6)
- OXA1L (OXA1L mitochondrial inner membrane insertase)
- ZRSR2 (zinc finger CCCH-type, RNA binding motif and serine/arginine rich 2)
- RGL2 (ral guanine nucleotide dissociation stimulator like 2)
- SGK1 (serum/glucocorticoid regulated kinase 1)
- DDX3X (DEAD-box helicase 3 X-linked)

Gene set: CRCGN016_MCF10A.WT.HP_24H:I11
p-chloroaniline 33.43 um perturbation at 24 h in MCF10A.WT.HP (Carcinogenome)
